HSPA9
Homo sapiens, CM4AI KOLF21J CRISPRi Gene Perturbation Atlas, Harmonizome

Up-regulated genes (467):
TMEM272 EXOC3L2 CFAP77 CCDC85C NLRC5 ELOVL3 FKBP15 TPRG1L SPEF2 TIGD1 NPTX2 CCDC144A TRIM52 PWP2 PCBD1 RSPH4A RAP2B VMAC CCDC73 SMURF1 APOBEC3B RDH12 SNX11 ZNF554 SLC22A3
H2BC17 LIPI SPMIP3 ZMAT4 C22orf23 LAYN PEX10 CAPN3 PCDHB10 UQCRHL CORO1C MMP14 ROGDI SMYD2 KALRN H3C4 CANT1 CCDC24 MYB PCDHGA8 TJP3 DUSP28 FOXO1 PRXL2C CMKLR2
METTL24 PSEN1 IFIT3 TRPA1 CASP8 SLC44A3 ANO1 DXO HGF WFDC10A FBXO24 ZNF570 SUN3 HTRA3 SPIB HEMK2 MAPK8IP2 CEP44 E2F2 ZNF747 RHOU DEK CALB2 PABPC1L2A ZNF610
NXNL1 ZNF532 BLOC1S3 ISM1 NRIP3 ADORA2A KBTBD12 TMEM139 ZBTB33 ITPA TMEM196 HMGA1 ANPEP MYLK3 CCDC15 ADAMTSL3 TXNRD2 ART4 KIF5B RHOF FLT4 RAB11B CTRL UBL3 FGFR4
AIFM2 SCLT1 ZNF182 NANOS3 PDLIM3 APCDD1L TTC13 STMND1 MEST ZNF768 RHOB MRGPRF FMO5 TEP1 CD300A GNG3 MATN1 IGF2BP2 PLAAT1 SKOR1 MEGF9 SULT1A2 NOXA1 ATG9B AP4E1
MMAA SCN4A ABCA2 ACCS C8orf58 HPD COL20A1 ADGRE5 H3-3A ACE MCAM KLHL31 TMPPE HJV RFC2 FRZB SVEP1 STX11 EVI5 CALCOCO1 CEP131 ZFP37 PLEKHD1 ASIP ABHD12B
ZNF18 KCNJ14 TRMT2A CENPF GNAI3 SACK1G SCARA5 PLLP TENT5D NLRP1 GABRG1 ZNF341 MYO15A SLC25A45 FXYD2 BMP8B ATOSA INO80B EOLA1 ABHD15 HELZ2 CACNA1E GSG1L PRSS27 CHRNA4
FYN MIXL1 GPR27 TMEM63C CD44 NFKBIZ ZNF492 ABCG2 RASGRP1 SCD5 MAFB SKA1 ASIC1 ZNF230 KRABD3 SOCS2 GOLGA8A OXT CALHM6 NAGPA RECQL4 FUT9 LOC730098 HSD11B1L PNMA3
CPNE8 TAP2 RPL27A RDH14 GHITM SLFNL1 C1orf162 ASPG HTR3E DOCK8 ADGRB1 AOAH ADGRF3 TMEM240 PCMT1 SCARF2 TBX6 LRRK1 ZBTB2 STX1A ATP8B3 SLC15A2 NTM IL1RAPL2 DNAAF19
ZDHHC23 TMEM135 ECRG4 ZNF345 C1orf216 OR14A2 HMSD ADPRM HMX2 RAI1 EBP SMARCD3 WNT9B PLA2G2A IGSF23 MYH11 EHBP1L1 GRIN3A COL13A1 DUOX1 PEX11A RSPH14 NR2E3 GPR156 FOXP4
ZNF746 PWWP3B BSPRY WDR72 ALKBH6 SDF2 PLAAT5 SPATA32 GPRC5A CYP3A5 ILDR2 CYP1B1 ZNF527 ZNF335 ARHGAP18 PHYHIP C12orf60 CNGB3 GPR176 SLC12A1 CD2BP2 NAA15 RSPH6A HSBP1L1 GALNTL6
RNF180 KLK1 H4C12 CSNK1E IER3 MVP USP2 PHLDA1 XKR7 MYO1E ZNF578 MYOF GPER1 SUV39H1 AMPD2 NPHP3 TAS2R1 RFK FERRY3 COL2A1 SCIN BMP2 SERAC1 ZNF816 EPAS1
ADAMTS5 ZNF443 ADGRG6 ZNF98 KLK10 U2AF1L4 ATG4D POU3F2 MMGT1 MTUS2 ARSJ TBX22 ZBTB7C KIF7 STOX1 CNTNAP1 OR2H2 RPL3 ZCCHC18 ZSWIM8 PCDHGA1 TSPAN33 C5orf15 DOK4 BARX1
SRP72 ATP8B2 NINJ2 APLN CCDC71 RAB3A ZNF304 ZNF205 INAFM1 LIG4 RAB11FIP1 LCN2 DYNLT5 THPO SCD BAG3 CAMSAP3 AMBP HNRNPL SPRYD3 DEUP1 IGIP GNRHR VAMP7 ZNF184
CD52 P3H4 STAG3 PCDH9 NR1I2 TM9SF4 ATP5PD NELL1 SHLD3 ENOX1 NPHS1 NPIPB4 PKD1L3 TNS4 PPP1R1B GAL TNFRSF10B SCN1B TLDC2 NR3C1 NOL3 ACKR4 SLC10A1 HINT3 KNSTRN
ASB12 BTBD17 B3GALT4 CXorf58 ATP6V1G2 ACP7 RELA SPMIP8 VSIG1 MEA1 GABBR2 CCDC78 BCL3 GABRB2 CMTM2 TMEM151A SPDYE12 GRIFIN SFT2D2 GALNT6 CTBS HS3ST1 CHMP1A PER3 MMP21
NAP1L5 GAS1 ZNF540 SPINK6 MAGI1 ADRB1 RGS7BP LIN7B CHI3L2 MYZAP KCNJ11 CAPS2 C3orf62 CAVIN4 PEX11G PRDM14 IMPDH1 SNAP25 CBY3 ADGRA2 DHRS2 TXLNB TCIRG1 NEURL1B PDLIM4
PZP GADD45G OBSL1 LYST UPP2 WDR73 SPHK2 RGS8 FOXJ1 TP63 CRYBA1 CA2 MFSD8 POLM INHA PKD1L1 CYP27B1 H4C4 METRNL ENKUR CTCFL CLDN23 CA4 CSK SIRT1
CDH2 IL17RE KCNMB1 DHDH PRELID3A MANBAL ACTRT3 ZNF165 COLGALT2 GJD3 ZNF175 EZH2 RPS6KL1 MAD1L1 SLC7A3 ZFP36 TGFB3
